Organism: Homo sapiens
Source: Harmonizome dataset CM4AI KOLF21J CRISPRi Gene Perturbation Atlas
Set type: gene perturbation
Association: gene-gene perturbation associations by differential expression of gene A following perturbation of gene B
Measurement: gene expression by RNA-seq

Increased expression (229):
CNR2, SLC9C2, KCNK7, NDUFAF6, NT5C1A, PEAR1, TRIM31, NTSR1, GDPD3, KCNJ9, CTXN2, SH3TC2, CD70, HTR3E, STAB1, TRPM5, TNFRSF1B, FGL1, GAGE10, PNLDC1, NPR3, SMKR1, RIN1, NLRC3, NLRC4,
TAS2R30, BTNL8, LRRC32, TREM1, MAGEA9, NANOS2, SYBU, CD14, LAPTM5, PRRT4, RASL10A, AKR1C2, DDX41, GPR52, CD19, TM4SF1, KYNU, S100A5, MISP, TREML4, B3GNT3, BMP3, SP5, STEAP4, NWD2,
SLC10A6, CX3CR1, SULT6B1, CASP4, GRAPL, OR10A6, PAX9, SIGLEC5, XCL1, KCNMB1, UNC45B, BSX, CRX, KRTAP5-5, TBC1D3I, ELFN1, GIPC3, ZAR1, AVPR1A, GPR32, RHCG, STX18, SMLR1, TMPRSS6, SPATA31G1,
TOMT, AJM1, LITAFD, CPNE8-AS1, CIMAP1B, RHEX, CFAP276, CFAP299, GARIN5B, CBY2, ATOSA, TMPRSS3, PROX2, TMEM235, ULBP1, MEOX1, NXPE2, OR4N2, RS1, OR2A1, DNAI1, SLC22A16, SCRT2, C1orf162, C1QTNF9,
ADRB1, TSPAN1, SPATA25, GATA6, SNUPN, CCDC42, OR2D2, SAA2, PCK1, GJA3, HGFAC, ENTPD8, PCDHGA3, URAD, LMOD3, MUC13, IL1B, GRIN3B, C8orf89, NPHS2, HAVCR1, GOLGA6A, NACA2, LRRC46, ALPK1,
CSTA, HSD17B13, AQP9, KLHL41, IL21R, MUC7, CHRNA2, FCRL2, GBX1, GBX2, FKBP1C, GOLGA8K, LY6G6C, PHACTR3, CFI, PHOX2A, ITGA8, KCNA2, LGALS12, SIGLEC16, ATP10B, CA5A, SLC38A3, RGS2, MOG,
MOS, DCT, CRTAM, OR9Q1, DCAKD, RTN4RL1, ABCD2, BIN2, LRIG2, SLX1B, PADI6, ZNF648, NLRP6, ASCL1, MS4A12, CLEC2A, APOA1, DBH, DSPP, SGCG, DDX53, GALNT15, FAM25A, C9orf50, PSORS1C2,
TAF5, CD86, LRRC74A, ESAM, CMTM2, KCNC2, LAMTOR5, EGLN3, LCN2, SOX7, CFAP97D1, SERF1A, UNC5B, HSPA9, MYBL1, PTPRD, CDV3, ISCA2, UNC45A, DNAJB9, SRD5A1, OTP, DIP2A, LRP10, PANK3,
GPKOW, PPP2R1A, EXTL3, RPL23A, CLASRP, MRPS33, SLC39A1, C1orf115, MRPL34, POM121L2, ABCA5, NUMBL, STK25, ZNF516, CNPY3, CYP2R1, RPP25L, MYNN, VEGFA, DBNDD1, BRPF1, ZFR2, BSDC1, BORA, PSMF1,
FBXO16, LSM11, RIDA, MAPK8IP3

Decreased expression (130):
CNTD1 CCDC191 CCDC194 DCLK2 LHX8 PCDHA13 BBS9 OR52N2 ADRA2A CYP4X1 ZNF320 RNF31 ANKDD1B FZD6 FAM149B1 ARL3 ACIN1 ORAI3 WDR44 HAS1 FAM221B C1orf146 RFPL2 CD80 CFAP54
FGF9 SPDEF FXYD3 PITX3 KIF19 MMP12 LAMP5 IGFL4 CTXND1 DEPP1 LEF1 NHLRC4 OXR1 SLC22A25 FAM43B PVRIG DPF3 SLC26A1 HAO2 MUC1 LYST ARHGAP30 LOC390937 PDCL2 TMEM132E
EFCC1 PRTN3 KLF4 NPPA IP6K3 NGB SLC6A17 AMH ANKRD55 UNC119 SIAH3 COL9A2 H4C11 CRYAB SPDYE16 ZFP14 CLIC4 MGME1 XKR7 TDRD1 USP36 SEPTIN3 SOCS7 NT5DC3 KIF9
MTLN FRY NSFL1C PRSS23 PAPPA2 ALPK3 YIPF6 GPC2 ASF1A CAPS2 NETO2 MIIP H4C3 SLC35G1 GIT1 STON1 GGH C18orf32 NAGS AHCYL1 JPH3 ZNF446 GAPDHS DEGS2 CD2BP2
RECQL FLVCR1 PCDH19 PAK4 H2BC15 KIF21B NR3C1 SRBD1 HEATR5A DIAPH2 RIOK3 CBR3 ZMAT4 CLC DCTN3 GRPEL1 PROX1 SCN8A PSME4 TRPC4 SLC35A5 CDC42EP1 SET PRRT1 VMAC
KIF22 RAD21 HAGH KLF8 PDCD2

Gene list: CYP2A13
